Organism: Homo sapiens
Source: Harmonizome dataset CM4AI KOLF21J CRISPRi Gene Perturbation Atlas
Set type: gene perturbation
Association: gene-gene perturbation associations by differential expression of gene A following perturbation of gene B
Measurement: gene expression by RNA-seq

Increased expression (278):
TMPRSS11D, TOMM20L, GRXCR2, NOD2, GJB5, LMO1, FAM90A1, ESX1, OLIG1, GYPB, TAL2, TNIP3, BRINP2, NDST4, BTC, HRH4, LAPTM5, UPK3B, UCN, USP26, MS4A4E, MS4A4A, GPR55, ROBO4, BSND,
PPBP, NANOS3, STRA8, ASMT, PCDH8, NWD1, PNLDC1, SLC10A5, TLDC2, DNAH2, EBI3, MMRN1, TMEM52B, SPINT4, GLB1L, CACNG3, CEACAM20, GAD2, RXRG, TDRD6, PRSS36, COL15A1, NPIPA8, OXT, B3GNT8,
CYP26A1, ADH6, ZEB2, SPX, OIT3, PRR29, GCSAML, LOC114841035, TRIM34, KCND3, CIROZ, FAM228A, ATP4B, FCAMR, ABCA8, LEKR1, PRDM6, CSAG3, LTK, TINAG, TBC1D3L, PDF, ZC3H11C, GREP1, LHFPL7,
MUCL3, CCDC197, PLPP4, VSIR, NFIX, PTH1R, OTOF, RAX2, ADGRG3, ROPN1, LRRC71, PABPC1L2B, TSGA10IP, ERVFRD-1, IRF5, PCDHB11, PRB3, COX7A1, ZNF98, SLC22A14, GUCA1C, P2RY2, TAS2R5, HNF4A, MAL,
IL31RA, MPPED1, CELA2A, GSC, FOXI2, FOXI3, EXOC3L2, MYOG, SEMA3G, HSPB6, SCIMP, TPTE, FCER2, TMEM212, PCDHGB4, VWA7, CLEC4C, MAMLD1, MAB21L2, COX6A2, CCDC27, EMP1, FAM209B, C22orf42, PCDHGA2,
APOC2, NIPAL4, ABTB1, RPA4, KRT3, FNDC1, OR52L1, TSNAXIP1, CH25H, HAMP, OR56A4, CXCR5, CYSLTR1, CRHR1, THNSL2, CHI3L2, TRIM7, OR13G1, SERPINB4, PLA2G2C, KCNA7, LAMB4, LAMB3, ADAM12, TEX29,
ZNF831, GCGR, CDH26, PSG9, SLC22A24, P2RX1, PCDHA13, EGR3, UTS2B, CTXN2, TPPP3, PDCD1LG2, GPR62, SOSTDC1, GOLGA8K, GP1BB, GLT6D1, ANKRD62, ADIRF, TSKS, ZPLD1, FAM25C, TRAM1L1, PRAM1, LYZL1,
ALLC, IL12A, CD80, ACSM4, IER5L, FOSB, EPX, STAB1, TMEM86A, GPRC5A, ITPKA, TCN1, SMIM22, FOXP3, MMP13, ASAH2, PLA2G4E, TAS2R46, GNG8, KIF26B, KCNH3, ABCB4, ACOX2, ARGLU1, JOSD2,
CCS, CPA6, ATRIP, KCNIP3, CORO1B, ABHD18, CHN1, WDR48, PROSER1, CUBN, TXNRD1, IZUMO2, RIMS2, MAP3K4-AS1, HIC1, SPATS2, MAP7, XRCC3, MAP2K5, KANK3, EDC3, LYG2, PTGDR, POFUT2, MMP26,
TACO1, UBAC2, P3H3, KCNAB1, ADCY9, DLST, H2AC8, NPIPB4, LBR, LYPLA1, DNAI3, RRH, SPMIP2, REP15, NECAB2, NXNL2, ZNF107, KIRREL2, SYVN1, SDCCAG8, BORCS8, UQCRH, BBS10, GFM1, RPS13,
DCLRE1B, HEY2, NCOA2, FOXJ2, BNC2, EOLA2, PXYLP1, TMED5, CC2D2A, ST8SIA2, CDO1, RYK, ATP2A3, RPL23A, SNRNP40, ACSS1, RSPO2, KLF15, RHBDD2, RHOQ, SLFN13, PRPS1, PRXL2A, RPL12, SSR4,
GASK1A, VIRMA, SELENOV

Decreased expression (104):
PRSS51, ACTA1, FPGT, OSBPL7, FER1L6, ANKRD63, AGT, ECEL1, TFPI, TINCR, POU5F2, ACSM1, RASL10A, TMPRSS11E, OR9H1, OR2A12, HBQ1, BHLHA15, CRIP2, CACNA1I, C1R, ZNF658, FLACC1, RTL5, ADSS1,
SCN4B, DUSP8, TRPA1, CLCF1, CNTFR, POTEJ, MLF1, NUDT9, TRIM24, LGR6, BSPRY, PIK3C2A, TM9SF4, SLC67A1, SGMS2, CAMK1, MFSD12, TMEM181, TCN2, ANO10, TDRD12, ZNF284, TMEM221, ALOX12, ADGRL1,
RALBP1, PEX19, B3GAT1, ZNF200, ACOT7, PGAM5, MBTPS1, C2orf68, CHP2, SEC14L6, CNBD1, CD200R1, GOLGA5, CA13, TPD52, RGPD2, NRBF2, PIK3R3, HPS1, KLHDC9, CLEC2D, SMIM14, UBXN1, FAHD2A, MAP1LC3A,
ANKRD54, FOXL2NB, C16orf95, USP28, PSMB3, GDPD4, NANOG, GEMIN4, PLXNA3, NALCN, MROH8, KCTD21, TTLL4, KCNK13, ACTR8, TRIM22, GPHRA, KCTD12, ZFP2, PRDX4, TNIP2, C7orf25, FA2H, ANLN, ADAMTS2,
CCDC141, KMT2B, IGSF5, SLIT1

Gene list: ICAM3
intercellular adhesion molecule 3. The protein encoded by this gene is a member of the intercellular adhesion molecule (ICAM) family. All ICAM proteins are type I transmembrane glycoproteins, contain 2-9 immunoglobulin-like C2-type domains, and bind to the leukocyte adhesion LFA-1 protein. This protein is constitutively and abundantly expressed by all leucocytes and may be the most important ligand for LFA-1 in the initiation of the immune response. It functions not only as an adhesion molecule, but also as a potent signalling molecule. [provided by RefSeq, Jul 2008] (NCBI Entrez Gene Database, 3385)
